Gene set: CPC020 A549 6H-mitoxantrone dihydrochloride-10.0
Species: Homo sapiens
Database: Enrichr library LINCS L1000 Chem Pert
Set type: genes differentially expressed after treatment with a drug or compound
Resource: https://clue.io/

Up-regulated or higher (120):
TMEM97, FEN1, ADAM17, CD80, JMJD7, IFNA2, F10, BCL6, CA4, CCDC59, AGER, CAP2, HLTF, KCNJ12, KIR3DL1, CAST, KHK, RAB3GAP2, DOCK9, CERS4, ATOSB, HOXA10, ITIH4, CDH6, NOLC1,
BAX, FGF14, NR2F6, CDC42EP1, CD44, KLHL26, IGFBP1, NPY, HDAC6, DRD1, AK2, XIST, IL16, UBE2C, AURKA, HNRNPA3, CYP1A2, ENPP1, RASA1, DDB2, CAPN10, HLF, ZWINT, KAT6B, HCG4B,
NFIB, NR3C1, NRG1, ATXN2L, CCDC7, CD40, MAP4K5, ALMS1, PRCP, ARIH1, APOE, ITGA8, ADRA1A, TACC2, NOS3, MLNR, PTMA, EPS15, HLA-DRA, APMAP, TGM2, DDIT4, KCNH4, XPNPEP1, ACOX1,
DNAH3, ZSWIM1, YIPF1, C11orf71, WASHC3, PPP2R3C, AP2S1, TMEM230, ARL6IP4, NPAS1, IDS, ZSCAN5A, B4GALNT1, AKR1C1, BIN2, ITSN1, KRT31, DCAF11, CEP135, CLN5, CMAS, DPT, AMHR2, XBP1, CDC14B,
ATP7A, SYK, ZWILCH, RAB11B, IGFBP2, HSPA1A, ITGB3, CHI3L1, PDIA6, PNLIPRP2, IER3, DIPK2B, WASHC4, ST3GAL6, ZNF821, OR2B2, C6orf120, STK10, HBS1L, EPB41L1

Down-regulated or lower (110):
- ACAA1 (acetyl-CoA acyltransferase 1)
- AKIRIN2-AS1
- AMPH (amphiphysin)
- ANKRD10 (ankyrin repeat domain 10)
- APAF1 (apoptotic peptidase activating factor 1)
- ARID4B (AT-rich interaction domain 4B)
- ASB1 (ankyrin repeat and SOCS box containing 1)
- ASCC3 (activating signal cointegrator 1 complex subunit 3)
- ATG12 (autophagy related 12)
- ATP6V0A4 (ATPase H+ transporting V0 subunit a4)
- AURKB (aurora kinase B)
- AVP (arginine vasopressin)
- B3GALT1 (beta-1,3-galactosyltransferase 1)
- BABAM2 (BRISC and BRCA1 A complex member 2)
- BRD4 (bromodomain containing 4)
- CD59 (CD59 molecule (CD59 blood group))
- CENPC (centromere protein C)
- CHD4 (chromodomain helicase DNA binding protein 4)
- CHIC2 (cysteine rich hydrophobic domain 2)
- CHRNG (cholinergic receptor nicotinic gamma subunit)
- CLCC1 (chloride channel CLIC like 1)
- CLOCK (clock circadian regulator)
- COL19A1 (collagen type XIX alpha 1 chain)
- COL9A2 (collagen type IX alpha 2 chain)
- CRB1 (crumbs cell polarity complex component 1)
- CROCCP3 (CROCC pseudogene 3)
- CTTN (cortactin)
- CXCR1 (C-X-C motif chemokine receptor 1)
- CYP2D6 (cytochrome P450 family 2 subfamily D member 6 (gene/pseudogene))
- CYP3A43 (cytochrome P450 family 3 subfamily A member 43)
- DAXX (death domain associated protein)
- DIAPH1 (diaphanous related formin 1)
- DMAC2L (distal membrane arm assembly component 2 like)
- DPF2 (double PHD fingers 2)
- DTNA (dystrobrevin alpha)
- EDNRB (endothelin receptor type B)
- EGFR (epidermal growth factor receptor)
- ELL2 (elongation factor for RNA polymerase II 2)
- EML3 (EMAP like 3)
- EPHA3 (EPH receptor A3)
- ERAP1 (endoplasmic reticulum aminopeptidase 1)
- FBXO5 (F-box protein 5)
- FDFT1 (farnesyl-diphosphate farnesyltransferase 1)
- FGFR2 (fibroblast growth factor receptor 2)
- FKBP4 (FKBP prolyl isomerase 4)
- FKBP8 (FKBP prolyl isomerase 8)
- FOXD3 (forkhead box D3)
- FUBP1 (far upstream element binding protein 1)
- GABRR2 (gamma-aminobutyric acid type A receptor subunit rho2)
- GNPDA1 (glucosamine-6-phosphate deaminase 1)
- HAUS5 (HAUS augmin like complex subunit 5)
- HAVCR1 (hepatitis A virus cellular receptor 1)
- HFE (homeostatic iron regulator)
- HLA-DRA (major histocompatibility complex, class II, DR alpha)
- HSF4 (heat shock transcription factor 4)
- HSPG2 (heparan sulfate proteoglycan 2)
- IGF1R (insulin like growth factor 1 receptor)
- IL4R (interleukin 4 receptor)
- ITCH (itchy E3 ubiquitin protein ligase)
- JPT2 (Jupiter microtubule associated homolog 2)
- KIF14 (kinesin family member 14)
- KPNA6 (karyopherin subunit alpha 6)
- MAP3K12 (mitogen-activated protein kinase kinase kinase 12)
- NALF2 (NALCN channel auxiliary factor 2)
- NQO2 (N-ribosyldihydronicotinamide:quinone dehydrogenase 2)
- NUP62 (nucleoporin 62)
- NUSAP1 (nucleolar and spindle associated protein 1)
- OSGIN1 (oxidative stress induced growth inhibitor 1)
- OXCT1 (3-oxoacid CoA-transferase 1)
- PLEKHH3 (pleckstrin homology, MyTH4 and FERM domain containing H3)
- PLXDC1 (plexin domain containing 1)
- PLXNA1 (plexin A1)
- POLR1HASP (POLR1H antisense, pseudogene)
- PPARG (peroxisome proliferator activated receptor gamma)
- PPP1R12B (protein phosphatase 1 regulatory subunit 12B)
- PPP1R13L (protein phosphatase 1 regulatory subunit 13 like)
- PPP1R14B (protein phosphatase 1 regulatory inhibitor subunit 14B)
- PRKAR1A (protein kinase cAMP-dependent type I regulatory subunit alpha)
- PRKAR1B (protein kinase cAMP-dependent type I regulatory subunit beta)
- PSMA7 (proteasome 20S subunit alpha 7)
- PTK2B (protein tyrosine kinase 2 beta)
- RAC2 (Rac family small GTPase 2)
- RBPJ (recombination signal binding protein for immunoglobulin kappa J region)
- RXYLT1 (ribitol xylosyltransferase 1)
- SIKE1 (suppressor of IKBKE 1)
- SLC22A1 (solute carrier family 22 member 1)
- SLC3A2 (solute carrier family 3 member 2)
- SSTR3 (somatostatin receptor 3)
- STAT5B (signal transducer and activator of transcription 5B)
- STK38 (serine/threonine kinase 38)
- TMCO1 (transmembrane and coiled-coil domains 1)
- URI1 (URI1 prefoldin like chaperone)
- USP14 (ubiquitin specific peptidase 14)
- VIPAS39 (VPS33B interacting protein, apical-basolateral polarity regulator, spe-39 homolog)
- ZNF586 (zinc finger protein 586)
- ZNF783 (zinc finger protein 783)
- ZNF787 (zinc finger protein 787)
- ZNF79 (zinc finger protein 79)
- ZNF839 (zinc finger protein 839)
- ZNHIT1 (zinc finger HIT-type containing 1)
- ZNHIT2 (zinc finger HIT-type containing 2)
- ZNHIT3 (zinc finger HIT-type containing 3)
- ZNHIT6 (zinc finger HIT-type containing 6)
- ZP2 (zona pellucida glycoprotein 2)
- ZPBP (zona pellucida binding protein)
- ZRSR2 (zinc finger CCCH-type, RNA binding motif and serine/arginine rich 2)
- ZSCAN12 (zinc finger and SCAN domain containing 12)
- ZSCAN16 (zinc finger and SCAN domain containing 16)
- ZYX (zyxin)
- ZZEF1 (zinc finger ZZ-type and EF-hand domain containing 1)
